Gene list: GSE158834 11 V 9 PALMITIC ACID HUMAN
Species: Homo sapiens
Database: Enrichr library RummaGEO DrugPerturbations 2025
Study: GSE158834
Set type: genes differentially expressed after treatment with a drug or compound
Resource: https://rummageo.com/

Up-regulated or higher (430):
ABCB1, ADAMTS1, AEN, AFF4, AGAP9, AIRIM, AKAP17A, AKNA, ALDH1L2, ALG2, ALKBH3, AMMECR1L, ARC, ARCN1, ARHGAP21, ARHGEF2, ARMCX3, ARMCX5, ARRDC3, ARRDC4, ASDURF, ASNS, ATAD3B, ATF3, BEX2,
BLOC1S3, BMAL1, BMS1, BRD8, BRPF3, BTG3, BUD31, C11orf96, CALCOCO2, CALR, CARS1, CBX4, CCAR1, CCDC149, CCDC150, CCDC18, CCDC86, CCDC93, CCN2, CCNJ, CCNL1, CDC25A, CDC6, CDK20, CDK2AP2,
CDK5RAP3, CDR2, CDV3, CEBPG, CELSR3, CEP120, CEP95, CHAC1, CHD1, CHMP1B, CHPF, CHPF2, CLPX, CNDP2, COG3, COLEC11, COPB1, COPB2, COPG1, CPEB4, CREB3L2, CREBRF, CRELD1, CRELD2, CSGALNACT2,
CTNNAL1, CWC25, CXCL8, CYLD, DCAF12, DCUN1D2, DCUN1D5, DDIT3, DDX10, DDX49, DDX5, DERL3, DIAPH3, DNAJB11, DNAJB9, DNAJC10, DNAJC2, DNAJC3, DNM2, DSN1, DUS3L, DUSP14, DYRK1A, EDEM1, EGFL7,
EGR1, EIF1, EIF1B, EIF2AK3, EIF2S2, EIF5B, ELP2, EPM2AIP1, ERCC5, ERN1, ERP44, ESCO1, ESRP1, ETF1, ETV3, ETV5, FAM13B, FAM219A, FAM53C, FBLL1, FBXO42, FICD, FILIP1L, FIP1L1, FKBP2,
FNBP4, FOS, FSD1L, FTSJ1, GADD45A, GADD45B, GADD45G, GALK2, GARS1, GCC1, GEN1, GFI1, GFPT1, GGNBP2, GMNN, GMPPA, GMPPB, GNL2, GNL3, GOLGA2, GOLGA4, GOLGA8B, GOLGB1, GOLT1A, GORASP2,
GPATCH1, GPBP1, GPR62, GTPBP2, H2AC19, H2BC15, H2BC26, HAX1, HDLBP, HERPUD1, HEXIM1, HID1, HM13, HMOX1, HSH2D, HSP90B1, HSPA5, HSPA9, HYOU1, IARS1, IBTK, IDE, IER2, IER3, IFRD1,
IL1RAP, IL6R, INTS13, JMJD1C, JUN, KBTBD8, KIFC1, KLF4, KLF6, KMT5B, KRT10, KRT18, LARP1B, LARS1, LAS1L, LIN54, LMNA, LRRC59, LURAP1L, MAD2L1BP, MAFG, MANF, MAPRE2, MBD1, MCTP2,
MDC1, MED26, MED8, MEX3C, MIA3, MIS12, MMADHC, MORF4L2, MPHOSPH10, MSTO1, MTDH, MTMR1, MTO1, MXD1, MYDGF, N4BP2L2, NANS, NARS1, NDC80, NEDD4L, NEK1, NFE2L2, NFIL3, NFKB1, NFKB2,
NFKBIB, NFKBIZ, NFX1, NFXL1, NOL8, NOP16, NOP58, NSUN6, NT5C2, NUCB2, NUP98, NXF1, OPTN, OSBP, OSBPL2, OTUD1, OTUD7B, P4HB, PAK1IP1, PCF11, PDCD7, PDIA3, PDIA4, PDIA6, PDPK1,
PELO, PGM3, PIGA, PIP5K1A, PJA1, PLPP5, PNO1, PNPLA8, POC5, POLG2, POLR3C, POLR3E, PPAN-P2RY11, PPIB, PPM1B, PPP1R15A, PRNP, PSMC4, PSMD6, PTGES3L-AARSD1, PTTG1IP, PYCR1, RAB5A, RABGGTB, RASSF1,
RBBP6, RBM39, RBP7, RELB, REPS1, RGPD1, RHEBL1, RHOB, RIOK1, RIOK3, RIPK2, RMC1, RNASEH2A, RND3, RNF113A, RPP30, RPP38, RRBP1, RRP12, RRP8, RTL8A, RWDD2A, SARS1, SCAF4, SCYL1,
SDAD1, SDF2L1, SEC11C, SEC13, SEC23B, SEC24C, SEC24D, SEC31A, SEC61A1, SEC63, SEL1L, SELENOK, SELENOS, SENP2, SERP1, SERPINB8, SERPINB9, SERTAD1, SESN2, SETD4, SETX, SGCZ, SHCBP1, SKA1, SLC1A4,
SLC1A5, SLC25A25, SLC33A1, SLC35B1, SLC35G2, SLC39A7, SLC3A2, SLC6A9, SLC7A1, SLC7A11, SLC7A5, SLC9D1, SLTM, SLU7, SMC3, SMC4, SMIM29, SPAG9, SPCS2, SPRY4, SQSTM1, SRP19, SRPRA, SRPRB, SSR4,
STAT1, STT3A, STX5, SUPT7L, SURF4, SYVN1, TAB3, TAF1D, TAF3, TARS1, TASOR2, TBC1D9, TBPL1, TIAL1, TIMM23B, TLNRD1, TMBIM1, TMED7-TICAM2, TMED9, TMEM214, TMEM39A, TOMM70, TPX2, TRAPPC10, TRAPPC8,
TRIB3, TRIM27, TRIM5, TRMT11, TSC22D2, TSTD2, TUBE1, TXNDC11, TXNDC5, TXNL1, UBA5, UBALD2, UBE2Q1, UGDH, UPF2, USO1, USP21, USP32, USP8, VCP, VSIG2, WAPL, WDR45, WDR46, WHAMM,
WIPI1, WRN, XBP1, YARS1, YKT6, YPEL5, YY1AP1, ZC3H7A, ZFAND3, ZFP36, ZFP69B, ZFP91, ZIK1, ZNF146, ZNF165, ZNF184, ZNF222, ZNF227, ZNF263, ZNF283, ZNF43, ZNF433, ZNF622, ZNF671, ZNF674,
ZNF700, ZNF730, ZNF91, ZNF93, ZNG1A

Down-regulated or lower (710):
ABR, ACADS, ACLY, ACOT2, ACP6, ACSS1, ACSS2, ACTN1, ACVR1B, ADAM15, ADAM23, ADAMTS8, ADCY1, ADGRA2, ADGRL2, ADIPOR2, AFF2, AGRN, AHCY, AHNAK2, AIF1L, AK4, AKAP12, AKR1B1, AKT1,
AKT3, ALDH1A2, ALDH3A2, ALDH5A1, ALDH6A1, ALKBH5, AMOT, AMPH, ANAPC5, ANKFY1, ANP32A, AP2M1, APEX1, APLP2, APOBEC3C, AREG, AREL1, ARF3, ARL2, ARRB2, AS3MT, ASAH1, ASB13, ATP13A2, ATP1A4,
ATP5F1B, ATP5F1E, ATP5IF1, ATP5MC2, ATP5MF, ATP5MJ, ATP6V1E1, ATXN10, ATXN7L3B, B4GALT1, BACE2, BAHCC1, BID, BMP2, BMP7, BNIP3L, BRI3BP, BRK1, BSG, BTBD6, BTN3A2, C1orf115, C1QBP, C1QL4, CA12,
CADM1, CALM1, CAMK1D, CAMKK2, CARS2, CBX2, CBX5, CBX6, CCAR2, CCDC134, CCDC25, CCDC85C, CCND1, CD276, CD59, CD99, CDC42BPB, CDCA2, CDH11, CDH19, CDH2, CDK2, CELSR2, CENPM, CENPV,
CERK, CERS6, CFH, CGN, CHD1L, CHD3, CHMP7, CHODL, CHST3, CLMN, CLSTN3, CLU, CNNM1, CNOT7, CNTN1, CNTN4, CNTNAP2, COCH, COL18A1, COL23A1, COL2A1, COL4A1, COL4A2, COL5A1, COL6A1,
COLEC12, COLGALT1, COPS3, COPS7A, CORIN, CORO1C, COX15, COX5A, COX6A1, COX6B1, COXFA4, CPNE7, CRKL, CRTAP, CSDE1, CSE1L, CSPG5, CTDNEP1, CTDSPL, CTSB, CUX2, CXCL16, CYP4X1, DAAM2, DAG1,
DBN1, DCXR, DDR2, DDX17, DDX24, DDX47, DEAF1, DENND5B, DHCR24, DHRS4, DHRS4L2, DHX33, DHX9, DIXDC1, DLC1, DLGAP1, DNASE1L1, DNM1L, DOCK5, DOK1, DPYSL2, DPYSL3, DPYSL5, DRG2, DVL2,
DZIP1, EBF2, ECH1, ECHS1, EEF1A1, EEF1G, EFNB3, EGFR, EGLN3, EI24, EIF2AK1, EIF2S3, EIF3L, EIF4A1, EIF4B, EIF5AL1, ELAC2, ELP5, EML1, ENO2, ENPEP, ENTPD5, ENTREP3, EPAS1, EPHA4,
EPHX1, ERG28, ERGIC1, ERMP1, ERVMER34-1, ESYT1, ESYT2, EXD2, EXTL3, FAABTP, FADS2, FAM162A, FAM20B, FAM216A, FBXL14, FBXO21, FDFT1, FDPS, FGF13, FGFR2, FGFR3, FKBP10, FKBP9, FLRT2, FLT3,
FN1, FNDC10, FOLH1, FOXA1, FOXRED2, FSTL1, FUT8, G6PC3, GABRB3, GALC, GALNT18, GALNT2, GALP, GAPDH, GATC, GATD3, GDF11, GEMIN4, GID8, GLB1L2, GLCE, GLI2, GLOD4, GLUL, GM2A,
GNAI2, GNAS, GNG4, GNPTAB, GPC3, GPC4, GPS2, GRIA3, GSTP1, GSTZ1, GTF2I, GUCD1, GYS1, HADH, HDGF, HDHD5, HIBADH, HIBCH, HLA-DOB, HMGA2, HMGCR, HMGN2, HNRNPA1, HOMEZ, HOXA10,
HOXA13, HOXA4, HOXA5, HOXA6, HOXB6, HOXC11, HOXC4, HOXD11, IARS2, ID3, IDH2, IFI16, IFITM2, IGFBP2, INSIG1, INTS10, IPO5, IPO9, IRF2BPL, IRS4, ITGA2, ITGA4, ITGB5, IVD, KCNJ8,
KCNK2, KDM2B, KHK, KIF1C, KIRREL1, KIT, KLHL12, KNTC1, KREMEN1, LAMB1, LAPTM4B, LARGE1, LDHA, LDHB, LDLR, LDLRAD4, LGI2, LGMN, LGR5, LIMCH1, LLGL1, LOC112694756, LONRF1, LOX, LOXL2,
LPCAT3, LRP2, LRP6, LTA4H, LYPD1, MAN2B1, MANEAL, MAP2K4, MAP2K6, MAP3K5, MAPK1, MAPK4, MARCKSL1, MARVELD1, MATK, MCM4, MCRS1, MDGA1, MDH2, METAP1, MFHAS1, MGAT4B, MGAT5, MGST1, MIMS2,
MLST8, MMAB, MMP16, MOV10, MOXD1, MPDU1, MPP2, MPRIP, MPZL1, MSN, MTARC1, MTARC2, MTHFD1, MTURN, MTUS1, MUSK, MXRA7, MYH10, MYL6, MYO10, MYO1E, MYOM2, NACA, NALCN, NAP1L1,
NAT8, NCBP3, NCOA3, NCSTN, NDRG1, NDUFB10, NDUFS2, NDUFS5, NEFL, NEFM, NEIL2, NEK6, NEK9, NELL2, NENF, NID1, NIN, NIPAL3, NIPSNAP1, NME4, NNT, NOG, NONO, NPC2, NPNT,
NPTXR, NR2F1, NRCAM, NRDC, NREP, NRXN3, NT5DC2, NT5M, NTN1, NTPCR, NUDT3, NUP107, NUTF2, NXN, NXPH4, OTULINL, OXCT1, P3H3, P4HA1, PABPC4, PACS2, PAFAH1B1, PALD1, PARP1, PCBD1,
PCCB, PCM1, PCSK6, PCYOX1, PCYOX1L, PCYT2, PDLIM2, PEBP1, PEG10, PFAS, PFKM, PFN1, PGAM4, PGK1, PGM1, PHB2, PIP4K2B, PITPNA, PITRM1, PKM, PLAT, PLCXD1, PLD5, PLOD2, PLPP3,
PLXNC1, PNMA2, PNPLA6, PODXL, POLR1A, POLR2G, POLR3D, POLR3H, POU3F3, PPM1F, PPM1H, PPP1R12C, PPP2R1A, PPP2R2A, PPT1, PRDX1, PRKCQ, PROK2, PROS1, PRPF8, PRPSAP2, PRR14L, PRSS12, PRXL2A, PSD3,
PSEN1, PSMB4, PSMB5, PSMB6, PSME1, PTCHD1, PTGFRN, PTGR3, PTK7, PTMS, PTPRA, PTPRF, PTPRZ1, PXMP2, PYGL, QDPR, QPRT, RAB11FIP4, RAB15, RAB31, RAB3B, RAB5B, RABEP1, RAMP2, RAN,
RANBP1, RASL10B, RBBP7, RBFOX2, RBMS2, REEP2, RETREG1, RETREG3, RFLNB, RFTN1, RFX5, RIMKLA, RIMS3, RNASEK, RNF167, RNF187, RNPS1, RORA, RPL14, RPL15, RPL19, RPL21, RPL23, RPL23A, RPL26,
RPL29, RPL38, RPL4, RPL41, RPL5, RPL6, RPL7, RPL7A, RPL8, RPLP0, RPS2, RPS4X, RPS5, RPS9, RPSA, RRM1, RTL6, RTN1, RTN4R, S100A10, S100A9, SALL2, SAMD11, SCARB1, SCARF2,
SCD, SCD5, SCIN, SCO1, SDC3, SDHA, SDHC, SELENBP1, SENP3, SEPTIN3, SEPTIN6, SEPTIN8, SEPTIN9, SERTAD4, SESN1, SFRP1, SGCD, SH2D2A, SH3PXD2A, SH3RF3, SHMT1, SHPK, SIX1, SKIDA1, SLC16A14,
SLC16A9, SLC25A1, SLC25A10, SLC25A11, SLC25A15, SLC25A3, SLC25A37, SLC25A6, SLC27A3, SLC2A10, SLC33A2, SLC35D2, SLC35F1, SLC37A4, SLC39A10, SLC39A9, SLC44A2, SLC5A3, SLC6A15, SLC6A8, SLC7A2, SMAD3, SMAD6, SMARCD1, SMOC1,
SMOX, SMYD4, SNCAIP, SOAT1, SOAT2, SORBS3, SORD, SORL1, SOX11, SOX12, SP8, SPAG7, SPON1, SPRING1, SQLE, SRD5A3, SREBF2, SRR, SSBP3, ST8SIA2, STEAP3, STMN3, SULT1A1, SUMF2, SUPT16H,
SV2A, SYNGR1, TARBP1, TARS2, TAX1BP3, TDP1, TGFBR3, THSD4, TIMP2, TLE3, TM7SF2, TM7SF3, TMED8, TMEM106C, TMEM132E, TMEM164, TMEM179, TMEM255A, TMEM256, TMEM97, TMSB4X, TMT1A, TMTC1, TNFRSF10A, TNFRSF10B,
TNKS, TOMM20, TPI1, TRAP1, TRAPPC1, TRERF1, TRIM16, TRIM25, TSC22D3, TSPAN2, TSPAN3, TSPAN7, TSPO, TSR1, TTC19, TTLL12, TUBA1B, TUBB, TUFM, TUSC3, TXN2, UBA1, UBE2G1, UBE2QL1, UBE2V1,
UBL4A, UBR7, UBTF, UCP2, UHRF1, ULK2, UNC119B, UNC5C, UNC5D, UNG, UQCR10, UROD, VASH1, VCAN, VGLL4, WDR91, WLS, WNT5A, WSCD1, XPO7, XRCC6, YBX1, YWHAE, ZBTB12, ZC3H7B,
ZDHHC22, ZNF286A, ZNF354C, ZNF362, ZNF395, ZNF503, ZNF512, ZNF532, ZNF704, ZNF84
